# Medroxyprogesterone acetate_LOX-IMVI

Organism: Homo sapiens
Source: Harmonizome dataset Tahoe Therapeutics Tahoe 100M Perturbation Atlas
Set type: drug perturbation
Association: gene-drug perturbation associations by differential expression of gene following drug perturbation
Measurement: gene expression by RNA-seq

Medroxyprogesterone acetate perturbation in LOX-IMVI cell line (Tahoe Therapeutics)

Increased expression (100):
AKAP12, GAPDH, HMGA2, EEF1G, EXT1, EEF2, LDHA, IGF2BP2, PKM, FN1, MYO10, FLNA, PGK1, HIPK2, ADAMTS6, VIM, HSP90AA1, CTSB, ERRFI1, MAP4K4, PTPRG, MSN, CD44, OGT, TANC2,
SAMD3, MYC, ASPH, WNK1, IMMP2L, EEF1A1, MYH9, RPL4, ANK3, TFPI, DOCK4, EIF4G2, STC1, PHLDA1, LOC112694756, HSPA8, ENO1, ARPC2, EGR1, ASAP1, BZW1, BNIP3, DYNC1H1, SIPA1L3, TM4SF1,
PITPNC1, PABPC1, MCL1, HIVEP2, SERPINE1, HDAC9, CD59, ACTR2, MKI67, PPFIBP1, SLC38A2, MARCHF4, CCN2, NFAT5, SRGAP1, NAV1, ESM1, ARHGAP21, NT5E, CALU, RPS2, NCOR2, FAT1, HMGA1, ITPRIP,
PDIA3, KIAA1549L, IL1RAPL1, PLEC, PRKDC, LIMA1, PLOD2, AGO2, TAOK1, UBAP2, DSCAM, ZCCHC7, PTPN1, USP34, CDK6, IQGAP1, HAS2, SPRED2, SLC2A1, ITGA3, SERBP1, LAMC1, ACTR3, RASAL2, CSTB

Decreased expression (100):
- TMSB10 (thymosin beta 10)
- MT2A (metallothionein 2A)
- PTMA (prothymosin alpha)
- TPT1 (tumor protein, translationally-controlled 1)
- SLC8A1 (solute carrier family 8 member A1)
- MMP12 (matrix metallopeptidase 12)
- RPL23 (ribosomal protein L23)
- FTL (ferritin light chain)
- RPS19 (ribosomal protein S19)
- APBB2 (amyloid beta precursor protein binding family B member 2)
- GPC6 (glypican 6)
- GBE1 (1,4-alpha-glucan branching enzyme 1)
- EPB41L2 (erythrocyte membrane protein band 4.1 like 2)
- EIF1 (eukaryotic translation initiation factor 1)
- HNRNPH1 (heterogeneous nuclear ribonucleoprotein H1)
- HSPA5 (heat shock protein family A (Hsp70) member 5)
- KDM3A (lysine demethylase 3A)
- PTCHD4 (patched domain containing 4)
- NAP1L1 (nucleosome assembly protein 1 like 1)
- UBR5 (ubiquitin protein ligase E3 component n-recognin 5)
- NPM1 (nucleophosmin 1)
- FOXP1 (forkhead box P1)
- OGA (O-GlcNAcase)
- STAT1 (signal transducer and activator of transcription 1)
- CALM1 (calmodulin 1)
- HSP90B1 (heat shock protein 90 beta family member 1)
- CD109 (CD109 molecule)
- PDE4D (phosphodiesterase 4D)
- RPLP2 (ribosomal protein lateral stalk subunit P2)
- WSB1 (WD repeat and SOCS box containing 1)
- HSP90AB1 (heat shock protein 90 alpha family class B member 1)
- RPL32 (ribosomal protein L32)
- TRIO (trio Rho guanine nucleotide exchange factor)
- RBMS3 (RNA binding motif single stranded interacting protein 3)
- FNDC3B (fibronectin type III domain containing 3B)
- GLS2 (glutaminase 2)
- RPL11 (ribosomal protein L11)
- ZNF292 (zinc finger protein 292)
- RPL19 (ribosomal protein L19)
- RPS24 (ribosomal protein S24)
- AP3B1 (adaptor related protein complex 3 subunit beta 1)
- RPL26 (ribosomal protein L26)
- NUCKS1 (nuclear casein kinase and cyclin dependent kinase substrate 1)
- RPS21 (ribosomal protein S21)
- RIGI (RNA sensor RIG-I)
- FMNL2 (formin like 2)
- RPL8 (ribosomal protein L8)
- H1-0 (H1.0 linker histone)
- PARD3 (par-3 family cell polarity regulator)
- RPS8 (ribosomal protein S8)
- TSC22D2 (TSC22 domain family member 2)
- ARID4B (AT-rich interaction domain 4B)
- ITGB1 (integrin subunit beta 1)
- GNAS (GNAS complex locus)
- LUC7L3 (LUC7 like 3 pre-mRNA splicing factor)
- RBM39 (RNA binding motif protein 39)
- AHNAK (AHNAK nucleoprotein)
- SP100 (SP100 nuclear body protein)
- MARCHF6 (membrane associated ring-CH-type finger 6)
- BRWD1 (bromodomain and WD repeat domain containing 1)
- EIF4A1 (eukaryotic translation initiation factor 4A1)
- RPL9 (ribosomal protein L9)
- IFI16 (interferon gamma inducible protein 16)
- RPL36 (ribosomal protein L36)
- VCL (vinculin)
- RPS6 (ribosomal protein S6)
- DIAPH3 (diaphanous related formin 3)
- PTK2 (protein tyrosine kinase 2)
- RPS14 (ribosomal protein S14)
- PRELID2 (PRELI domain containing 2)
- ATXN1 (ataxin 1)
- LMNA (lamin A/C)
- PNISR (PNN interacting serine and arginine rich protein)
- RAB3GAP1 (RAB3 GTPase activating protein catalytic subunit 1)
- ARL6IP1 (ARL6 interacting reticulophagy regulator 1)
- TRPS1 (transcriptional repressor GATA binding 1)
- IER3 (immediate early response 3)
- QKI (QKI, KH domain containing RNA binding)
- BTG1 (BTG anti-proliferation factor 1)
- KLF7 (KLF transcription factor 7)
- RPL12 (ribosomal protein L12)
- DST (dystonin)
- RPS15 (ribosomal protein S15)
- MCTP1 (multiple C2 and transmembrane domain containing 1)
- ADAM19 (ADAM metallopeptidase domain 19)
- SBF2 (SET binding factor 2)
- GARS1 (glycyl-tRNA synthetase 1)
- ADGRB3 (adhesion G protein-coupled receptor B3)
- BNC2 (basonuclin zinc finger protein 2)
- ZFAND3 (zinc finger AN1-type containing 3)
- TXNRD1 (thioredoxin reductase 1)
- RSRC2 (arginine and serine rich coiled-coil 2)
- FBXO11 (F-box protein 11)
- RPS27A (ribosomal protein S27a)
- SMAD3 (SMAD family member 3)
- CHST11 (carbohydrate sulfotransferase 11)
- CTNNB1 (catenin beta 1)
- TPI1 (triosephosphate isomerase 1)
- RPS3 (ribosomal protein S3)
- DLG1 (discs large MAGUK scaffold protein 1)
